# CPC005 A549 24H-cercosporin-10.0

Organism: Homo sapiens
Source: Enrichr library LINCS L1000 Chem Pert
Set type: genes differentially expressed after treatment with a drug or compound
Resource: https://clue.io/

Up-regulated or higher (136):
- ABI2 (abl interactor 2)
- ACTG1 (actin gamma 1)
- AFF1 (ALF transcription elongation factor 1)
- ALPK1 (alpha kinase 1)
- ANXA7 (annexin A7)
- APOOL (apolipoprotein O like)
- AQP1 (aquaporin 1 (Colton blood group))
- AQP7 (aquaporin 7)
- ARHGAP11A (Rho GTPase activating protein 11A)
- ARHGAP28 (Rho GTPase activating protein 28)
- ARHGAP35 (Rho GTPase activating protein 35)
- ARHGEF3 (Rho guanine nucleotide exchange factor 3)
- ATOSB (atos homolog B)
- ATP5F1D (ATP synthase F1 subunit delta)
- ATP6V0A1 (ATPase H+ transporting V0 subunit a1)
- BCL2L10 (BCL2 like 10)
- C11orf71 (chromosome 11 open reading frame 71)
- C5 (complement C5)
- CACNG4 (calcium voltage-gated channel auxiliary subunit gamma 4)
- CACNG5 (calcium voltage-gated channel auxiliary subunit gamma 5)
- CAPN10 (calpain 10)
- CBLL1 (Cbl proto-oncogene like 1)
- CCL25 (C-C motif chemokine ligand 25)
- CCND2 (cyclin D2)
- CD244 (CD244 molecule)
- CD44 (CD44 molecule (IN blood group))
- CD80 (CD80 molecule)
- CDC40 (cell division cycle 40)
- CDC42EP4 (CDC42 effector protein 4)
- CDK10 (cyclin dependent kinase 10)
- CDKN3 (cyclin dependent kinase inhibitor 3)
- CHD8 (chromodomain helicase DNA binding protein 8)
- CHP2 (calcineurin like EF-hand protein 2)
- CLIP1 (CAP-Gly domain containing linker protein 1)
- COL4A3 (collagen type IV alpha 3 chain)
- COX7C (cytochrome c oxidase subunit 7C)
- CPA2 (carboxypeptidase A2)
- CXCR5 (C-X-C motif chemokine receptor 5)
- CYP51A1 (cytochrome P450 family 51 subfamily A member 1)
- DDX28 (DEAD-box helicase 28)
- DICER1 (dicer 1, ribonuclease III)
- DLG4 (discs large MAGUK scaffold protein 4)
- DMAC2 (distal membrane arm assembly component 2)
- DSN1 (DSN1 component of MIS12 kinetochore complex)
- DTNA (dystrobrevin alpha)
- DVL1 (dishevelled segment polarity protein 1)
- EPHX2 (epoxide hydrolase 2)
- FAM149B1 (family with sequence similarity 149 member B1)
- FBXL12 (F-box and leucine rich repeat protein 12)
- GAL3ST1 (galactose-3-O-sulfotransferase 1)
- GJB3 (gap junction protein beta 3)
- GLRA3 (glycine receptor alpha 3)
- GNL3L (G protein nucleolar 3 like)
- GPR22 (G protein-coupled receptor 22)
- GUF1 (GTP binding elongation factor GUF1)
- HAVCR1 (hepatitis A virus cellular receptor 1)
- HEMK1 (HemK methyltransferase 1, mitochondrial release factors N(5)-glutamine)
- HEY1 (hes related family bHLH transcription factor with YRPW motif 1)
- HLF (HLF transcription factor, PAR bZIP family member)
- HNF4G (hepatocyte nuclear factor 4 gamma)
- HSPG2 (heparan sulfate proteoglycan 2)
- HUNK (hormonally up-regulated Neu-associated kinase)
- HUS1 (HUS1 checkpoint clamp component)
- IFNGR1 (interferon gamma receptor 1)
- INO80B (INO80 complex subunit B)
- INPP5B (inositol polyphosphate-5-phosphatase B)
- IRS4 (insulin receptor substrate 4)
- ITGA7 (integrin subunit alpha 7)
- ITIH4 (inter-alpha-trypsin inhibitor heavy chain 4)
- ITPR1 (inositol 1,4,5-trisphosphate receptor type 1)
- JPT2 (Jupiter microtubule associated homolog 2)
- KCND3 (potassium voltage-gated channel subfamily D member 3)
- KCNJ12 (potassium inwardly rectifying channel subfamily J member 12)
- KCNK7 (potassium two pore domain channel subfamily K member 7)
- KDM6A (lysine demethylase 6A)
- KIF22 (kinesin family member 22)
- KLK13 (kallikrein related peptidase 13)
- KRT16 (keratin 16)
- KRT4 (keratin 4)
- KRT5 (keratin 5)
- LAMA1 (laminin subunit alpha 1)
- LDB3 (LIM domain binding 3)
- LSM14A (LSM14A mRNA processing body assembly factor)
- MCTP1 (multiple C2 and transmembrane domain containing 1)
- MOG (myelin oligodendrocyte glycoprotein)
- MPP3 (MAGUK p55 scaffold protein 3)
- MVB12B (multivesicular body subunit 12B)
- MYO1F (myosin IF)
- NALF1 (NALCN channel auxiliary factor 1)
- NHLRC2 (NHL repeat containing 2)
- NOX4 (NADPH oxidase 4)
- NPRL3 (NPR3 like, GATOR1 complex subunit)
- NR0B1 (nuclear receptor subfamily 0 group B member 1)
- NR0B2 (nuclear receptor subfamily 0 group B member 2)
- NR4A3 (nuclear receptor subfamily 4 group A member 3)
- NRP2 (neuropilin 2)
- NRXN2 (neurexin 2)
- OGT (O-linked N-acetylglucosamine (GlcNAc) transferase)
- OR10J1 (olfactory receptor family 10 subfamily J member 1)
- P2RY13 (purinergic receptor P2Y13)
- PCLAF (PCNA clamp associated factor)
- PGGT1B (protein geranylgeranyltransferase type I subunit beta)
- PIP4K2A (phosphatidylinositol-5-phosphate 4-kinase type 2 alpha)
- POU4F2 (POU class 4 homeobox 2)
- PPFIBP2 (PPFIB scaffold protein 2)
- PPIA (peptidylprolyl isomerase A)
- PPP1R13L (protein phosphatase 1 regulatory subunit 13 like)
- PRCP (prolylcarboxypeptidase)
- PTMA (prothymosin alpha)
- RNH1 (ribonuclease/angiogenin inhibitor 1)
- SEC63 (SEC63 protein translocation regulator)
- SH3BP5 (SH3 domain binding protein 5)
- SHTN1 (shootin 1)
- SLC5A6 (solute carrier family 5 member 6)
- SMYD3 (SET and MYND domain containing 3)
- SOS2 (SOS Ras/Rho guanine nucleotide exchange factor 2)
- STK38 (serine/threonine kinase 38)
- STUM (stum, mechanosensory transduction mediator homolog)
- TAF1A (TATA-box binding protein associated factor, RNA polymerase I subunit A)
- TAF4 (TATA-box binding protein associated factor 4)
- TALDO1 (transaldolase 1)
- TANC2 (tetratricopeptide repeat, ankyrin repeat and coiled-coil containing 2)
- TBC1D1 (TBC1 domain family member 1)
- TCERG1 (transcription elongation regulator 1)
- TCF3 (transcription factor 3)
- TCP10L (t-complex 10 like)
- TFCP2 (transcription factor CP2)
- TG (thyroglobulin)
- TRPM3 (transient receptor potential cation channel subfamily M member 3)
- UBQLN2 (ubiquilin 2)
- UCP3 (uncoupling protein 3)
- UTP14A (UTP14A small subunit processome component)
- ZBTB24 (zinc finger and BTB domain containing 24)
- ZNF148 (zinc finger protein 148)
- ZSCAN5A (zinc finger and SCAN domain containing 5A)
- ZWILCH (zwilch kinetochore protein)

Down-regulated or lower (211):
CLN5, EIF5A, ASS1, ADCY3, COPB2, AKT1, GAB2, EED, CCL19, CST5, AMBN, RETREG2, ATF6, HGSNAT, FBXO9, PPAT, SMARCA4, TDRD3, NUP62, ELP5, CNTLN, CHD3, FGF5, APIP, COL4A6,
ABCC6, CENPM, DNAJB1, DEXI, PLP2, DDX3X, ACAT1, APOC4, CYP3A43, CCL5, FAM184A, VPS28, TIMCC, PDLIM1, DDR1, ARHGEF17, CDC25B, BLOC1S1, CASKIN2, HBB, DMPK, CYP2C9, PCM1, CD47, AKAP1,
ARTN, WDTC1, PLEKHJ1, GABBR2, AK2, ADAM28, AP3S2, BABAM2, FUBP1, STAT5B, HROB, HMG20B, CNOT4, AMPD2, BDH1, HESX1, TFDP1, CLUL1, GCAT, ADH5, GSDME, ASGR2, EHMT1, PGM1, ARHGAP33,
RAB21, ATP5MJ, USP14, CDKN1C, ALDOA, CTSH, MISP, QTMAN, DENR, ANKRD12, PATZ1, ICAM3, CDKN2D, FH, CDC14B, CORIN, IPO13, ADGB, ADCK2, FBXO11, IGFBP1, FRMD8, CCDC144A, CLPP, GALE,
IQGAP1, HLA-DRA, NRAS, IFRD2, HADHB, COG7, COL18A1, DIAPH1, CARD10, ATP2A3, CUL4A, B3GALT1, CHL1, ADAR, GAPDH, DOT1L, CCT7, GRM1, DAAM2, ADD3, SLC35F6, CDC6, CACNA1S, FBXW7, NGRN,
APEH, ERG, GATA3, GBE1, CREBBP, MAPKAPK2, CACNA1I, CLEC1B, ELK1, EVA1B, GPRASP3, KIF14, DCTN4, BEND5, DAP, DIAPH2, EGFR, CLN3, CD68, ENPP1, ATP6V1D, MELK, CREM, FOXO4, DHX16,
GYG2, CALM1, APPBP2, CISD1, ADGRB3, DCAF13, COIL, TMEM230, BLCAP, EIF1AX, CD320, CPD, FAM135A, GTF2E2, DEGS1, ELK4, MSH6, CHN2, ARHGAP25, ADO, EHD1, ATXN7L1, ACTL7A, GRK5, CPSF1,
GPR18, RRN3, B4GALT7, GTPBP4, ATP5PD, CLEC7A, CSGALNACT2, ABCD1, GNA11, CYBB, DNAJB6, ALDH6A1, DHRS9, STX4, RPN1, ADAMTS2, CAPZA1, BCAT1, AGGF1, IGFBP3, FAN1, PIK3R4, TRIM2, FGF21, HEBP2,
DEPDC5, SINHCAF, DRAM1, GPER1, BNC2, BIRC2, ADK, ATF7IP, AICDA, CD81, PHKG2
